Gene list: CPC001 VCAP 24H-resveratrol-10.0
Species: Homo sapiens
Database: Enrichr library LINCS L1000 Chem Pert
Set type: genes differentially expressed after treatment with a drug or compound
Resource: https://clue.io/

Up-regulated or higher (22):
COL8A1 ABCD1 LYRM1 FOLH1 LAGE3 DHRS2 TGFBR2 RAB31 CTNNA1 CASKIN2 FAM163A APOE EED DCAKD AMD1 KIFBP GABRG2 RBM15B HHEX CACNB1 MNAT1 PSMC6

Down-regulated or lower (11):
CUL9, DTX2, EPS15, HNRNPF, ID3, INTS9, KIF18B, LARP1, LINC00115, PMVK, RAP2A
